Ets2 Erf Ets Oncogenesis GSE83651 1
Mus musculus, Enrichr library RNAseq Automatic GEO Signatures Mouse

Study: GSE83651
Set type: genes differentially expressed between conditions of a GEO RNA-seq study

Up-regulated or higher (249):
Chst11, Gpr50, Serpinb10, Barx2, Osmr, Ccdc141, Ctnnd2, Txndc16, Hoxb9, Tshz3, Adgrl3, Ppp1r14c, Pard6g, Dpyd, Pltp, Hp, Fscn1, Fjx1, Sorcs2, Pcdhb11, Col9a3, Defb1, Mcam, Stk26, Vwa2,
Agmo, Arhgdib, Pcdh19, Lgals1, Bhlhb9, Erf, Dclk1, Esyt3, Isl2, Cplx2, Vsnl1, Moxd1, Sspn, Col4a1, Gab1, Enpp3, Sncg, Kif26a, Cacna1g, Cacna2d1, Rarb, Icam1, Nrbp2, Prelp, Adcy7,
Pcolce2, Slc43a2, Brinp3, Ly6d, Mia, Slitrk6, Krt17, Sostdc1, Trib2, Sema5a, Chl1, Atp11a, Trp63, Msrb3, Pip, Krt5, Hlf, Ereg, Serpina3h, Pakap, Flrt2, Col4a2, Ggta1, Clip4, Kirrel1,
Abcb5, 2510009E07Rik, Edil3, Snai2, Nradd, Pcdhb5, Alox12e, Mapk4, Chst2, Casq2, Bcl11a, Enpp1, Sox15, Rab6b, Slc27a3, Iffo2, Art4, Cyp4b1, Sh3tc2, Evc2, Pitx1, Dennd1a, Col4a6, Vdr, Pcsk5,
Serpina3n, Zfp862-ps, Atp6v1c2, Dact2, Gli3, Ngfr, Ptpru, Zcchc24, Olfml2a, Sulf1, Abca1, Fbln1, Evc, Ptprq, Dram1, Lmo1, P3h2, Sox6, Axl, Cdh15, Fcrl1, Pxdn, Hspg2, Dlc1, Runx3,
Dennd2a, Adgrb1, Meis2, Kit, Rbms3, B3gnt8, Krt6a, Casp1, Antxr1, Aff3, Palmd, Matn2, Itgb8, Ednra, Col17a1, Cntln, P2ry1, Cebpd, Itpkb, Csrp2, Angpt1, Tmem154, Fat2, Prickle1, Gpr87,
Fndc5, Cdh3, Plpp3, Ptn, Pde4b, Sertad4, Pros1, Bcl11b, Scel, Gm21983, Zfp532, Atp8b2, Slc2a4, Tspan2, Slc15a2, Nr2f1, Tnc, Dsg3, Smad1, Postn, Aopep, Pappa, Boc, Gm2427, Gpc6,
Emb, Trim35, Slc24a3, Efs, Dse, Shox2, Ncam1, Krt14, St6galnac2, Spats2l, Rcn1, Sack1f, Timp3, Acot1, Ak1, Dynlt1b, Pdgfc, Tgfb3, Clca2, Dsc3, Bmp7, Ror2, Gm6166, Fgfr1, Smoc2,
Meis1, Spp1, Mill1, Fads1, Zfp362, Trps1, Acp3, Nuak1, Bbox1, Kpna2rt, Col12a1, Nav2, Rgma, Ltbp1, Adam28, Galnt6, Akt3, Fam53b, Rhoj, Galnt18, Arg1, Cd80, Arhgef19, Tfap2c, Jag2,
Mgp, Calhm2, Nkd2, Palld, Fyb1, Ccnjl, Grip1, Id4, Tmod1, Trim29, Anxa8, Cd1d1, Sdc2, Nebl, Krt15, Sparc, Pcdhga3, C1qtnf12, Foxc1, Cpne4, Trp73, Fhod3, Kcnj15, Nt5e

Down-regulated or lower (250):
AA986860, Abcg2, Acap1, Acot11, Acsm3, Adap1, Adgra2, Aim2, Akr1e1, Alad, Aldh1a3, Aldh1l1, Amot, Ank, Ano9, Antxr2, Anxa11, Anxa4, Ap1s3, Arhgap29, Arhgap40, Arhgap45, Arhgap6, Atoh1, Atp2c2,
B3gnt5, B3gnt7, BC025446, Bicdl2, Bspry, Ca8, Calcb, Capza1-ps1, Card14, Cd244a, Cd55, Cdc42ep5, Cdk18, Celf2, Cfap69, Cgnl1, Chchd10, Clca1, Clca3a1, Clca3b, Cldn3, Cldn7, Clec2f, Coxfa4l3, Cpm,
Csta1, Cxcl15, Cxcl3, Cyb561, Cystm1, Ddx60, Dmrta2, Dock5, Dok2, Dqx1, Dsc2, Ehd4, Ephx2, Erich2, F2r, F2rl1, Fut2, Fut8, Fzd4, Gata3, Gca, Gchfr, Gcnt3, Gjb2, Gm10709,
Gm11545, Gm11868, Gm13841, Gm14150, Gm17383, Gm19680, Gm20547, Gm21596, Gm8210, Gm8730, Gmpr, Golm1, Gpa33, Gpr137b, Gramd1b, Gsdmd, Gstk1, H2-Q7, H4c12, Hdac1-ps, Hdx, Hmga1, Hmga1b, Hmga2, Hoxd11,
Hoxd13, Icosl, Ifih1, Igsf5, Insyn1, Kcne3, Kcnj11, Kcnq1, Mpp1, Kif5c, Kpna2, Krt19, Krt8, Lasp1, Lefty1, Lgals3bp, Lgals9, Liph, Lmo7, Lnx1, Ltk, Ly6a, Ly6c1, Ly6c2, Ly6g,
Mal2, Mapk12, Lpcat4, Mgat4a, Mid1ip1, Mlkl, Mlph, Mtcl1, Muc20, Muc21, Myo7b, Naip2, Nampt, Neurl3, Noxa1, Oas1a, Oas1g, Oas2, Omp, Otop1, P2ry2, Padi1, Padi2, Paox, Paqr8,
Pard6b, Pate14, Pde2a, Pde9a, Pgcka1, Pgm1, Phyh, Pip5k1b, Pip5k1c, Plac8, Plat, Pls1, Plxnb3, Plxnd1, Ppbp, Ppif, Ppp1r9a, Prl2c3, Prr5, Prss2, Prxl2a, Tep1, Ptgs2, Qng1, Raet1e,
Rassf3, Rassf6, Reep6, Repin1, Rgl3, Rhbdl2, Rhpn2, Ripk3, Ripply3, Rnf213, Rnf39, RP23-179K7.3, Rpia, Rps13-ps1, Rps3a2, Rps3a3, Scnn1a, Sema3c, Sema6d, Serpinb11, Sp5, Shroom4, Sigirr, Slc16a2, Slc17a9,
Slc28a3, Slc35c1, Slc39a4, Slc44a3, Slc44a4, Slc4a11, Slc52a3, Slc6a14, Smagp, Smim33, Smpd3, Sorbs3, Spata13, Spire2, Spry4, Steap1, Steap2, Styk1, Tbc1d16, Tecpr1, Teddm3, Tff3, Tgm1, Timcc, Tlcd3a,
Tle4, Tma7-ps, Tmem92, Tmlhe, Tmprss11e, Tmprss4, Tmt1b, Tnfaip8l1, Tnfrsf11a, Tnfrsf21, Trbc1, Trex2, Trim27, Trim6, Tspan1, Tspan8, Uap1l1, Unc13c, Upk1b, Upk3a, Wars1, Zfp185, Zfp57, Zic2, Zic5
